Gene set: Dmd Deficiency mouse GSE1026 sample 930
Species: Mus musculus
Database: Enrichr library Gene Perturbations from GEO
Study: GSE1026
Set type: genes differentially expressed after knockdown, knockout, mutation or overexpression of the named gene
Resource: http://www.ncbi.nlm.nih.gov/geo/

Up-regulated or higher (331):
Dap, Rps11, Myl4, Cebpd, Actr3, Zfp703, Tmem70, Trim28, Cd63, Npc2, Rps18-ps6, Col5a1, App, Lgmn, Psmc6, Arpc2, Rpl22l1, Rpl37, Ccl21a, Akr1b8, Akr1a1, C1qa, Rbbp7, Gm6570, Ddb1,
Hcfc1r1, Sft2d1, Lyz2, Rpl19, Serinc3, Tyrobp, Cst3, Immt, Sec61a1, Cd99, Lsp1, C1qc, Krtap5-1, Or13j1, Rps27a, Vasp, Eef1a2, Tubb3, Myadm, Gnai2, H2ac6, Eif3d, Ctss, Arl2bp, Gm15772,
Hif1a, Sgta, Anxa2, Rpl10, Gm11353, Rpl13, Rpl21, Ctps1, Plac8, Ifitm3, Atp6v0c, Mir686, Mthfs, Myod1, Lilrb4b, Rps16-ps2, Ftl1-ps2, Col4a1, Anxa5, Rack1, Mgp, Ociad1, Angptl2, Cd74, Cdkn1c,
Stim1, Mb, Col6a3, Rpl10a, Gpc1, Igsf10, Abracl, Sparcl1, Col1a2, Chchd10, C1qb, Ube2l3, Cfl1, Gm9292, Mef2d, Serpinh1, Col6a1, Pdlim3, Tnni1, S100a11, Mpeg1, Mfge8, Esd, Tuba1b, Ctsb,
H6pd, Cxxc1, Aopep, Ptms, Ypel3, H2-T18, H2-D1, Meg3, Rps3, Tubb2a, Atp5c1-ps, Arhgdia, Cav3, Pigt, Sypl2, Gpx3, Rpl18, H3f3b, Mmp14, Igkv6-23, Sat1, Ap1s1, Pla2g1b, Ptma, Brk1,
Serpina3n, Maged2, Plec, Col1a1, Foxo4, Ccl2, Serpinf1, H2-Aa, Col15a1, Lmna, Tmem259, Tgfb1i1, Rpl28, Copb2, Srp68, Kdelr1, Arhgap39, Ifi27, Copa, Scx, Actr2, Trnt1, Chrng, Ppib, Pomp,
Actg1, Mrpl52, Rpl6, Eno1b, Svil, Apoe, Mef2c, Pdia3, Nrep, C1qtnf3, Cct4, Col4a2, Inppl1, Hspg2, Eif3k, Lgals1, Hspb2, LOC674800, Htra2, Macf1, H2-Eb1, Tff1, Azin1, Bgn, Tsc22d4,
Nes, Cyba, H1f0, Mt1, Actc1, Peg3, Rps3a1, Tspo2, Gltp, Tuba1a, Ctsl, Itgb1, Man2c1, Morf4l2, H2-K2, Ppia, Ankrd1, Tuba1c, Rps5, Rps26, Eif4a2, Gm10845, Hspb8, Cd9, Mt2,
Eln, Rbm3, Eif3g, Emp1, Islr, Septin9, Trpc4ap, Rps23, Igf2r, Pcbp1, Psma3, Msn, U2af2, Atox1, Naca, Anxa6, Mrpl30, Nucleolin, Col3a1, Lrp1, Ddx39b, Wdr1, Sprr2e, Cbfb, Selenof,
Psmb3, Tubb6, Anxa1, Serpinb6a, Chd4, Cd164, Rrad, Acta2, Ifi211, Rpl36, Cog6, Vkorc1, Lgals3, Gm11847, Scd2, Psma4, S100a4, Maged1, Hgs, Ubc, Bin1, Rpl37a, Tspo, Rplp1, Col6a2,
Tubb5, Basp1, Pcolce, Hmox1, Ppic, Rpl3, Tagln2, Cacng1, Rpl7, Tmsb10, Sparc, Mapk6, Atp1b3, Gatm, Shisa5, Col8a1, Tspan9, Cltc, Myh8, Pabpc1, Rpl8, Slc25a4, Yipf3, Dhrs1, Nfkb1,
Rps10, Phlda3, Csrp3, Dynll1, Cd81, Col5a2, Hmgn1, Reep5, Chrna1, Tnnt2, Myog, Efna3, Cstb, Map1lc3a, Calm1, Klc1, Rpl7a, Rps19, Atp5if1, H2-Ab1, Mybph, Ppp2r1a, Cox6a1, Ccr2, Gnai3,
Cnn3, Tmsb4x, Limk1, Morf4l1, Plp2, Postn, Timp1, Znrd2, Mt3, Surf4, Grcc10, Gas1, Igf2, BC017643, Tmem176b, Nudcd3, Ppp1r14b, S100a6, Pnrc2, Lum, Ppp1r18, Arl6ip5, Myh3, Spp1, Gamt,
Ly6e, Wnk1, Chrnb1, Dhrs7, Laptm5, B4galt1

Down-regulated or lower (269):
Atp5f1e, Pdk4, Ppp1cb, Myh7, Rsph3b, Cyp2e1, Ak1, Idh2, Cox6c, Pxmp2, Vegfb, Gpam, Adsl, Igkc, Mrpl18, Isca2, Slc25a11, Uqcrc1, Ogdh, Nipsnap2, Hsdl2, Higd2a, Rpl41, Pdha1, Sdhd,
Myl3, Cpe, Lpin1, Gstm1, B2m, Igfbp6, Etfa, BC004004, Scd1, Pabpc4, Rab28, Ank, Nnt, Hba-a1, Mgst1, Bzw2, Myl2, Cox8b, Suclg1, Cmbl, Hadhb, Acyp2, Ndufb10, Tnnc1, Alas1,
Erdr1x, Mlf1, Ybx3, Ctsd, Serpina1a, Uqcr10, Fabp3, Dynlt1a, Cab39, Hk2, Mup7, Rpl34, Myh4, Hadh, Ptp4a3, Hspa5, Atp2a2, Pvalb, Hibadh, Tle5, Schip1, Ndrg2, Abcd3, Ndufa8, Sdhb,
Rbm38, Golga4, Ndufab1, Mup1, Npepps, Tnnc2, Actn3, Serpina1c, Sspn, Cox7a2, Hbb-b2, Trp53inp2, Hsp90ab1, Cpt2, Atp1a2, Snrpb, Tnks2, Gm10221, Pgk1, Ndufc1, Slc2a4, Sdha, Ndufb11, Ndufa3, Sdhc,
Slc25a20, Glrx3, Cox7a1, Tpm3, Art3, Ndufs2, Pygm, Rnf11, Tango2, Acadm, Cycs, Retreg1, Chpt1, Ramp1, Timp3, Aldh1a1, Mfn1, Ndufb2, Egln1, Vdac3, Mapk14, Pkm, Ppp2r5a, Ugp2, Tnnt3,
Sucla2, Lpl, Scn1b, Dld, Tpm2, Rnf10, Myom1, Ndufb9, Amy1, Cs, Atf4, Chchd3, Ube2b, Pdhb, Rps15a, Etfb, Acot13, Ndufs1, Etfdh, Ndufa9, Fth1, Uqcrb, Bnip3, Ndufa5, Rarres2,
Ndufv2, Ckmt2, Mgst3, Cystm1, Timm23, Gsn, Sprr1b, Rac1, Plin4, Alb, Dynll2, Cdo1, Sar1b, Dmpk, Gys1, C3, Laptm4a, Ndufs5, Acadl, Marchf6, Cavin2, Jtb, Myh1, Acsl1, Tmem126a,
Phyh, Fxyd1, Coq10a, Ldb3, Ppp1r3c, Ybx1, Uqcr11, Tnnt1, Ndufs6, Plac9, Pptc7, Tcea3, Gpi1, Dscaml1, Fh1, Mup3, Pfkm, Rab7, Ndufv1, Fem1a, Pgam2, Alas2, Rps28, Mtch2, Ech1,
Clip1, Gatd3a, Rhou, Ndufa13, Rtn2, Oxct1, Hsd17b10, Ginm1, Dnaaf10, Alad, Acaa2, Ndufa11, Phkg1, Ndufb3, Eif1, Cacna1s, Fkbp4, Adig, Serpina1b, Mapkapk2, Hspe1, Rab18, Echs1, Vegfa, Mup5,
GM19558, Pla2g12a, G0s2, Ly6c1, Acss1, Mdh2, Cox6a2, Fmc1, Ppif, Eef1a1, Selenot, Aldoa, Polr2m, Abcc9, Gstk1, Serpina1e, Pgm2, Mpc2, Plbd1, Ndufa7, Mcee, Csde1, Atp5mk, Anapc5, Ryr1,
Adss1, Zfand5, Eci1, Adipoq, Cfd, Cyc1, Ndufb6, Ca3, Uqcrq, Mup4, Hrc, Eno3, Gng5, Apoa1, Hspa8, Isca1, Coq9, Timm17a, Adcy2
